Set: N-acetyl-L-leucine-3085
Species: Homo sapiens
Database: Harmonizome dataset CMAP Signatures of Differentially Expressed Genes for Small Molecules
Set type: small molecule perturbation
Association: gene-small molecule associations by differential expression of gene following small molecule perturbation
Measurement: gene expression by microarray

Increased expression (100):
- AAK1 (AP2 associated kinase 1)
- ABCG1 (ATP binding cassette subfamily G member 1)
- ACRV1 (acrosomal vesicle protein 1)
- ACTG2 (actin gamma 2, smooth muscle)
- ALDH1B1 (aldehyde dehydrogenase 1 family member B1)
- ALOXE3 (arachidonate epidermal lipoxygenase 3)
- APAF1 (apoptotic peptidase activating factor 1)
- APOE (apolipoprotein E)
- ATAT1 (alpha tubulin acetyltransferase 1)
- BCAS3 (BCAS3 microtubule associated cell migration factor)
- BGLAP (bone gamma-carboxyglutamate protein)
- CACTIN (cactin, spliceosome C complex subunit)
- CCR9 (C-C motif chemokine receptor 9)
- CD1E (CD1e molecule)
- CEACAM5 (CEA cell adhesion molecule 5)
- CFAP70 (cilia and flagella associated protein 70)
- CLDN3 (claudin 3)
- COL4A3 (collagen type IV alpha 3 chain)
- COL7A1 (collagen type VII alpha 1 chain)
- COLEC10 (collectin subfamily member 10)
- CRX (cone-rod homeobox)
- CRYM (crystallin mu)
- CSNK1E (casein kinase 1 epsilon)
- DLX2 (distal-less homeobox 2)
- DYRK1A (dual specificity tyrosine phosphorylation regulated kinase 1A)
- EPHA1 (EPH receptor A1)
- FABP3 (fatty acid binding protein 3)
- FBP1 (fructose-bisphosphatase 1)
- FER1L4 (fer-1 like family member 4 (pseudogene))
- FGF6 (fibroblast growth factor 6)
- FOXE3 (forkhead box E3)
- FST (follistatin)
- FUT2 (fucosyltransferase 2 (H blood group))
- GDPD3 (glycerophosphodiester phosphodiesterase domain containing 3)
- GNG4 (G protein subunit gamma 4)
- GPR107 (G protein-coupled receptor 107)
- H3C8 (H3 clustered histone 8)
- HEMK1 (HemK methyltransferase 1, mitochondrial release factors N(5)-glutamine)
- HHLA1 (HHLA1 neighbor of OC90)
- HLA-DPA1 (major histocompatibility complex, class II, DP alpha 1)
- HLA-DRB4 (major histocompatibility complex, class II, DR beta 4)
- HNF1A (HNF1 homeobox A)
- HOXA2 (homeobox A2)
- HOXC11 (homeobox C11)
- HOXD11 (homeobox D11)
- ICAM1 (intercellular adhesion molecule 1)
- IFT27 (intraflagellar transport 27)
- ITGB1BP2 (integrin subunit beta 1 binding protein 2)
- IZUMO4 (IZUMO family member 4)
- JRK (Jrk helix-turn-helix protein)
- KCNG1 (potassium voltage-gated channel modifier subfamily G member 1)
- KIDINS220 (kinase D interacting substrate 220)
- KLHL18 (kelch like family member 18)
- LARGE1 (LARGE xylosyl- and glucuronyltransferase 1)
- LIG3 (DNA ligase 3)
- LSM4 (LSM4 homolog, U6 small nuclear RNA and mRNA degradation associated)
- MAP4K1 (mitogen-activated protein kinase kinase kinase kinase 1)
- MCHR1 (melanin concentrating hormone receptor 1)
- MTHFR (methylenetetrahydrofolate reductase)
- NCR2 (natural cytotoxicity triggering receptor 2)
- NEBL (nebulette)
- NFIB (nuclear factor I B)
- NFKB2 (nuclear factor kappa B subunit 2)
- NUP50 (nucleoporin 50)
- OMG (oligodendrocyte myelin glycoprotein)
- OR7E47P (olfactory receptor family 7 subfamily E member 47 pseudogene)
- PADI2 (peptidyl arginine deiminase 2)
- PCDH12 (protocadherin 12)
- PGAP3 (post-GPI attachment to proteins phospholipase 3)
- PLAC4 (placenta associated 4)
- PLPBP (pyridoxal phosphate binding protein)
- POFUT1 (protein O-fucosyltransferase 1)
- POU2F2 (POU class 2 homeobox 2)
- POU3F4 (POU class 3 homeobox 4)
- PPP2CB (protein phosphatase 2 catalytic subunit beta)
- PRELID3A (PRELI domain containing 3A)
- PRKCE (protein kinase C epsilon)
- PRPH (peripherin)
- RAD52 (RAD52 DNA repair protein)
- SCN5A (sodium voltage-gated channel alpha subunit 5)
- SCNN1A (sodium channel epithelial 1 subunit alpha)
- SH2D4A (SH2 domain containing 4A)
- SLC17A7 (solute carrier family 17 member 7)
- SLC4A4 (solute carrier family 4 member 4)
- SLC6A16 (solute carrier family 6 member 16)
- SLCO1C1 (solute carrier organic anion transporter family member 1C1)
- SMPD2 (sphingomyelin phosphodiesterase 2)
- SNAI2 (snail family transcriptional repressor 2)
- SNCG (synuclein gamma)
- STK38 (serine/threonine kinase 38)
- TBXT (T-box transcription factor T)
- TDO2 (tryptophan 2,3-dioxygenase)
- TNFRSF17 (TNF receptor superfamily member 17)
- TNPO3 (transportin 3)
- TRIM15 (tripartite motif containing 15)
- VAV2 (vav guanine nucleotide exchange factor 2)
- VSIG10 (V-set and immunoglobulin domain containing 10)
- ZFYVE9 (zinc finger FYVE-type containing 9)
- ZNF185 (zinc finger protein 185 with LIM domain)
- ZNF219 (zinc finger protein 219)

Decreased expression (98):
ZC2HC1A, YY2, TUFT1, AKTIP, GRAMD1B, H4C5, PIAS3, HERC3, RNF122, LPAR4, TRIM5, OR7E156P, MKNK2, TGM5, TESK2, TTC33, AP1B1, IREB2, BAHCC1, UNKL, BTBD2, HIRA, MYO5C, DDX31, RAB8B,
NRGN, KCTD7, NABP2, MGAT4A, GBF1, GALNT12, POMGNT1, WDR46, VPS54, PMFBP1, DEPDC1, ACP3, TPST2, BBS1, ITGA2, CBR1, PCSK7, ZMYM3, MAFB, KPNA5, STEAP3, TRAPPC14, NIPSNAP3B, TACO1, PAK1,
RHBDF2, RTL8A, SPAG4, TNFRSF10D, ARMC7, DDX60, NDE1, MMACHC, ASB7, IFIT2, SLC8B1, METTL8, PIGA, ZC3H12A, CRIP1, BMPR2, BAG4, LINC00339, TBX19, N4BP2L2-IT2, SLC15A3, PDZD7, H2AC14, PIGH, NT5C,
FES, KPTN, RPA4, HPS6, TAB1, NPDC1, NAG18, MECR, STAG3L4, CSF3R, SCRIB, IDI2-AS1, PPFIA4, SGTA, SLC9A8, AGBL5, PRAF2, TYW2, STRN, POLM, USP18, LDAF1, ARFGAP1
